Organism: Homo sapiens
Source: Harmonizome dataset LINCS L1000 CMAP Chemical Perturbation Consensus Signatures
Set type: small molecule perturbation
Association: gene-small molecule associations by differential expression of gene following small molecule perturbation
Measurement: gene expression by L1000 assay

Increased expression (4):
- PRKCH (protein kinase C eta)
- SNAP25 (synaptosome associated protein 25)
- CD3E (CD3 epsilon subunit of T-cell receptor complex)
- GAPDH (glyceraldehyde-3-phosphate dehydrogenase)

Decreased expression (4):
- TUBB6 (tubulin beta 6 class V)
- CREB1 (cAMP responsive element binding protein 1)
- KANSL1L (KAT8 regulatory NSL complex subunit 1 like)
- CCDC181 (coiled-coil domain containing 181)

Set: BRD-K50027700
